# Rp11-2B6 Positive Lupus Nephritis GSE98422 1

Organism: Homo sapiens
Source: Enrichr library RNAseq Automatic GEO Signatures Human
Set type: genes differentially expressed between conditions of a GEO RNA-seq study

Up-regulated or higher (250):
STEAP1B GAL RHOV GEMIN5 NEK2 TEX19 FOXM1 MRTO4 MAD2L1 TBC1D2 PDAP1 RFC3 CHAF1A BEGAIN NKX2-8 NCAPG2 WDR62 ZFP64 BRCA1 SLC16A6 MAGEA3 CDKN2A NPTX1 GPATCH4 PPAN
MAGEA6 ADD2 IGF2BP3 RPUSD1 UBE2S DKC1 KIF2C SERBP1 CPS1 MTCL1 ZWINT MAGEB2 HNRNPA1P33 SPC24 LY6K QPCTL ZIC5 POTEF PCSK9 SLC35G1 RACGAP1 CDC6 ZIC2 MYEOV HSPB3
SP9 SUV39H1 SPINK6 ZMYND19 DNTTIP2 GAGE1 ORC1 H2AX PRSS56 TONSL DLL3 HPDL CACNG7 DDX27 CHRNA9 HAUS8 APC2 CDCA4 FBXO43 ARMC6 DEPDC1 GINS1 UBE2T KNSTRN RAD51
KAZALD1 PRC1 XPO5 LAGE3 NOLC1 ALG8 TBX1 CCDC138 SASS6 GBX2 ANAPC1 AUNIP LHX2 PLK1 CRISPLD1 JPH3 RNASEH1 WDR3 OIP5 CCNB1 TWNK SCML2P1 DCUN1D5 LAS1L PCLAF
FOXA1 POLR3K MCM6 ANKLE1 OR1F1 RRP9 METTL13 KIF14 NKX2-5 R3HDM1 CTC-432M15.3 TCOF1 FEN1 ORC6 BCL2L12 C4BPB DKK1 KIF11 EPOP NOC2L UTP14A RAE1 SAGE1 GAGE2A WDR43
LYAR CLTCL1 DLX1 AC012512.1 CKS1B NKX2-2 POLE3 PRELID3B POLR1G CREG2 GINS4 SPDL1 POLA1 ESCO2 GINS3 SPINK13 GTSE1 RFC2 ECE2 CCDC86 RRP1 RNASEH2A DLX2 PASD1 ALYREF
BUD23 ZNF114 CENPO EXO1 CT45A10 CDC25A MAGEA9 BYSL GAGE12J SIX1 LYPD3 LRP8 NUDT1 WDR4 TICRR NUP188 GAGE12F SGO1 KIF4A NUP155 GINS2 CT83 MCM2 CACNG8 SAAL1
NCAPH NF1P8 AVPI1 KIF18B ERCC6L PPM1G TLX3 GAGE12G GAR1 KIF20B POLR1F B4GALNT1 SAC3D1 AURKA GTPBP4 EIF3B MCM4 POTEE LRR1 MCM10 FARSA ZNF777 CTC-295J13.3 KLHL35 KCNU1
MAGEA12 RP11-546B8.6 ACTL8 NKX2-1 TRIM7 PITX1 CDCA3 GAGE13 DTYMK CCNF CENPI MTRNR2L11 NKX1-2 PTPRN ZNRD2 ZWILCH SLX9 NKX2-3 CSAG1 RANBP1 PIMREG RRP1B BRIX1 SCML2 CENPM
REXO4 DNAJC2 TEX15 POP7 CHRNA5 GKN2 MGAT5B CIP2A POLQ GRWD1 HOXC13 XRCC2 MYPN NBPF6 AURKB E2F1 DBF4 FOXF2 ALPP ALPG BIRC5 CLSPN INCENP TEDC1 NOB1

Down-regulated or lower (250):
ZMIZ1, CTSC, CREBRF, BBS1, PSAP, FBLN5, CLN5, MYCT1, SECISBP2, RP11-572P18.1, TMBIM4, CLMN, ZNF583, APPL2, ZNF549, LGALS8, FAM8A1, RSRP1, GSDMD, BSDC1, UFM1, SUSD6, RNF170, ARSD, SOS2,
MYLIP, PTPRA, ERBB2, PLXNB1, STAT6, EZH1, KANSL1L, SERINC1, CMTR2, MAST4, CRYBG1, SNX19, COL4A3, ADD1, HNF1B, RNF13, IGFBP7, ZBTB18, ZNF570, POLI, ABLIM1, CTSH, ADGRL2, DNAAF9, EMX2,
TNS1, MAN1A1, CST3, GAS6, YPEL5, SDC2, TMEM50B, MGLL, AFDN, MYO15B, AIF1L, FXYD6, IDS, DAZAP2, TOGARAM1, SLAIN1, EPB41L5, TSPAN12, RNF38, EPS8L2, HIP1R, ZFP14, TMEM47, CFLAR, TMX4,
ZNF506, TMEM106B, TXNIP, CCDC82, MAGED1, TNFSF13, TNS2, FBXO3, PCMTD1, PAN2, CTDSP2, AP2A2, TRAK2, CCDC92, SARM1, CTSD, FCHO2, A2M, WDR11, FANCF, TBC1D20, CYS1, ZNF626, ZNF704, FCGRT,
DCN, SAT1, PATJ, PPFIBP1, RAB38, MYLK, PTPN13, F11R, SH3BGRL, DNAL4, RNF180, VPS36, NFIB, ZNF542P, DYSF, LRCH1, WDTC1, FRK, LLNLR-285B5.1, LAMB2, PBXIP1, BCAM, COL27A1, PAX8, SEL1L,
LMBRD1, CCDC50, KBTBD3, DNAAF11, NRIP1, SPARC, ITM2B, TSPAN9, VPS35L, ZNF229, LLGL2, VPS39, ATP9B, GABARAP, CNDP2, KIAA0319L, TBCK, CDS2, TFPI, GSPT2, TINAGL1, GALC, WWC3, SDC4, DGLUCY,
LEPROT, MTATP6P1, KLHL24, TIMP3, ADGRG1, SPINT2, ARHGEF10L, MGAT4A, TCEAL3, FANK1, CBX7, ZNF502, GSN, ULK2, GNAQ, ZNF610, PCMTD2, ZBTB10, CERT1, PALM2AKAP2, NHLRC3, STK11, ATOSA, TMEM230, ENPP4,
BLTP1, ACVR1B, LRATD2, COL4A4, FGFR1OP2, STX12, CALCOCO1, TTLL1, VAMP2, SYNRG, RBL2, COL18A1, WSB1, PKD2, AKT3, STX7, CNN3, DORIP1, ZNF33B, ZNF83, TNFSF12, ZSCAN18, CLK1, ARMCX1, ENG,
MARCHF8, TTC21A, RNF11, CXXC5, SELENOP, RALGAPA2, ZNF256, ZNF382, PTAR1, SMAD4, FZD4, ATP1B1, ECHDC2, ZBTB20, KLHL36, TGFBR2, PTPN3, EPCAM, SMIM14, TNS3, MYEF2, C12orf76, AQP1, PTPRG, HERC3,
N4BP2L2, ZNF518A, ACTR1B, RERE, ZNF91, ITGA1, ZSWIM8, ARMCX3, TFCP2L1, ABI2, LGR4, DCAF5, ZNF582, KCNJ16, RBPMS, MYO6, ZNF33A, AFF1, R3HDM2, SLC25A36, ZMYM2, MTSS1, ZNF287, ZBTB44, CCDC198

Study: GSE98422
